Set: INSR MUTATIONARG1174GLNHUMAN GSE36297 SAMPLE 1503
Species: Homo sapiens
Database: KEA3, kinase perturbations GEO library
Content: genes that change after a single kinase is perturbed (GEO study)

Genes (310):
GTF3A, RBFOX1, TNNC1, P4HA1, EMC3, BZW2, AHSA1, PFDN5, ADAMTSL2, CEBPD, ITPA, SLN, FBXO3, RNF115, SNURF, PAM, RAC1, PITX2, TCAP, SEC31B, ATP8A1, APOD, ENAH, HAUS2, ATP5IF1,
DRG1, USP32P2, NPHP4, MT1E, LIMS1, NDUFA3, LOC399491, HSP90AB1, IFITM3, TAF7, GSTM3, COX5A, WDR7, BAG1, MPC2, ZFAND5, EIF3K, EPAS1, MRPL15, PPP1R1A, SLC19A2, TFRC, PDLIM1, GSTK1, NOAZFP,
ATP5PD, SDHA, KIF1C, CD36, SPARCL1, HBB, ACTC1, PRKAG1, NEDD4, PPP1CB, ACTA2, IFITM1, RPS5, HEBP2, LMCD1, TSPAN7, RBM38, COX5B, HBA1, SUCLG1, SLC25A28, RPL4, ZBTB16, CHCHD3, EIF3E,
HNRNPA1P10, ACADVL, OLA1, RBMX, AMOTL2, TNNI1, TBC1D8, CUTC, MKNK2, FLNC, RPS29, ACTN3, IRS1, GSTM2, AMPD1, RGS5, CEBPZ, PRKCQ, GYG1, ATP5MG, LOC100505584, MDH1, SLC25A3, ADI1, MXI1,
SF3A3, BCL6, RPS7, COX7B, FYCO1, BTG2, PDZRN3, IL12RB2, RPL23A, ECI1, USP25, ATP5MC2, ATP5F1B, NDUFB4, MT1X, CKMT2, RPL5, GPD1L, RPS19, MMS19, HNRNPA1L2, PSAP, NGRN, H2AC25, UQCRFS1,
BCAS2, CS, PRR11, NNT, GLUL, NCOA4, IER5, LLPH, RPL32, NDUFC1, PEBP1, EIF3CL, RPL27, MYO18A, UBE2G1, POLR2J, POPDC3, UTP11, TMEM184C, NOX5, GSTM1, PKD1P1, DNASE1L1, NDUFAB1, LGR5,
PRDX3, ZNF91, FIS1, RPS9, PCBP1, MT1F, ALDH2, MYL3, SDHAP1, DUSP13B, TUBAL3, COX6A2, AARS1, FOXO3, IDH3B, ZBED1, LDHB, GNAS, HSP90AA1, HDGF, MT1G, MT1HL1, HBG2, ECI2, CAND2,
MYL12B, RPA2, MYL2, ST13, PI4KAP2, USP6, TXNIP, RETREG1, NFKBIA, MYL6B, UBB, OSBPL1A, MYH6, GSTT1, TNNT1, TRAPPC9, RPS15, TMBIM4, MFN2, COQ8A, MYL12A, PIGP, TPM2, PUM1, RYR1,
GABARAPL3, ASB8, ERMP1, RPL14, RPL29, H1-0, RPL3L, CHKB-CPT1B, PCNT, MT1H, SGCG, RPL10A, ATP6V0D1, CAP2, LAPTM4B, BAG6, HBD, SESN1, RPS17, RABGEF1, MYOT, BHLHE40, LRRC2, SCHIP1, MYOM1,
PDHX, NT5C2, CAPN3, A2M, CRYM, ECH1, SMPX, MYOZ1, KARS1, CIRBP, PTPRO, CEBPB, HADHB, TSC22D1, SLC24A3, EEF1G, ATP5ME, CD74, USP13, NDUFB11, HLA-E, SH3BGR, PTP4A3, NDUFV2, ADSL,
CA3, UQCRQ, MPC1, SPAG7, CRIM1, SRSF5, TMEM70, PPA1, REPIN1, IRS2, FRZB, RGCC, RPL10, NDUFS8, UBA52, TRAP1, CPEB3, TPM3, PRMT1, NPIPB5, PSMA6, PTPN3, MRPL24, NDUFS4, CRYAB,
KLF10, ATP2A2, HSPB6, GOT1, RYR3, PHB2, CYB5R1, ADCY6, HDAC9, GHR, ATP5MC1, ATP5PB, MYH7, SNHG14, RPS4Y1, RPL19, GLRX5, DUSP1, ATP1B1, VDAC2, MTCH2, ZFP36, FXYD1, SMPDL3A, NDUFS6,
SLC38A2, H3-3B, ANGPT1, NMRK2, MT2A, CASQ2, NPIPA1, CHCHD2, RPS4X, NAMPT
